Organism: Homo sapiens
Source: Harmonizome dataset CM4AI KOLF21J CRISPRi Gene Perturbation Atlas
Set type: gene perturbation
Association: gene-gene perturbation associations by differential expression of gene A following perturbation of gene B
Measurement: gene expression by RNA-seq

Increased expression (238):
GGT5 PDE6A CSRP3 SCG2 GPR55 GPR52 RXFP2 BTC SLC35G5 OR10A3 PERM1 CD6 FOLR1 RHOXF2 RAB44 OR5H1 TM6SF1 OR2A5 OR2A1 FPR2 SLC22A16 CFHR3 SIX1 MUC5B FOXR1
DSG3 OCSTAMP F2 GNPTG FAM216B DIO3 PRDM12 LDHC GPAT2 FAM81B DHRS9 C1QB PTGER3 PTH2 FOLR2 RPE65 SSTR5 SSTR3 NUGGC SPINT3 REN ARHGEF15 GADL1 TWIST1 ARL5C
CPNE8-AS1 CES4A ELFN2 ALDOA GBP2 ZAR1 TBC1D3L ASB5 ASB4 BDKRB1 SPATA22 H2BC1 ASDURF SPMIP3 CIMAP1D GREP1 SMIM43 MINDY4B GARIN6 DUSP29 FLACC1 PLPP4 VEGFD SELL DYNLRB2
TAF15 BARX2 CDKN2C PIWIL1 RASAL3 PROX2 PRRT4 LEF1 TLR7 NHLRC4 NPIPB9 ALG10B SAMD11 GATA1 GATA6 MROH5 CCDC42 HNF1A ASIC4 TMEM119 LRRC72 TAS1R1 FGFBP1 CLDN5 KLK7
B9D2 EFCAB3 RAD51AP2 LHX2 KCNK9 A3GALT2 GP1BB TYR PMP2 PRSS57 IER5L NAT2 ACKR2 CARD6 POU3F2 SLITRK1 FUT6 C6orf163 ADORA3 EGR2 VWA7 RRH FOXRED1 CHRNA6 TAF7L
CPA2 AKNAD1 PTPN20 TF KLF4 MAP3K19 DUOX2 ANKRD63 QNG1 CRYBB3 DLX5 MLC1 NPR3 CFI RXFP1 NKPD1 FOXS1 SPNS3 LY6G6C BTG4 ST18 RP1 AOC1 RBP4 AREG
ITGAX ITGAL NEUROD4 CACNG3 ITGAM NLRP14 A1CF OSR1 LAMB4 TRPM5 CD8A KCNH4 CLCA1 LRRC31 CNGB1 AGBL4 SLC34A3 POMC SLCO2A1 TTC6 SPATA18 STX19 ANKRD17 AZGP1 OR56A1
ZNF765 USP34 CYB5D2 RPE FNDC3A WAPL TPD52L2 SCUBE1 IFRD1 JAK3 TP53 TEX9 DCLK3 ZNF384 SUCLG1 GABRA4 CFAP100 COBL PPP2R2A MRPL43 MAD2L1 CZIB MSL1 VRK1 GTF2A1
RDH11 MAP9 DBN1 CHCHD6 CIART SLC24A2 CERS3 GLTP DPRX RABL2B ALDH9A1 CLDN19 C17orf107 ACSS1 PGAM2 RIN1 TMEM86A ADAM9 FOSL2 SLC7A9 RAG2 NDUFB3 FANCI BIRC6 HELLS
CDKN1C TRMT5 H3C4 BTBD9 PGS1 SHANK3 CFAP144 PPP2R3B GPR19 CLDND2 CPSF3 TRIP6 TONSL

Decreased expression (104):
- NYAP1 (neuronal tyrosine phosphorylated phosphoinositide-3-kinase adaptor 1)
- MROH9 (maestro heat like repeat family member 9)
- SYNPO2L (synaptopodin 2 like)
- CXCL17 (C-X-C motif chemokine ligand 17)
- SLC12A5 (solute carrier family 12 member 5)
- MAPT (microtubule associated protein tau)
- FGF1 (fibroblast growth factor 1)
- ASB16 (ankyrin repeat and SOCS box containing 16)
- C16orf89 (chromosome 16 open reading frame 89)
- PODNL1 (podocan like 1)
- ZNF532 (zinc finger protein 532)
- APBB3 (amyloid beta precursor protein binding family B member 3)
- LNPEP (leucyl and cystinyl aminopeptidase)
- FAM3D (FAM3 metabolism regulating signaling molecule D)
- FNDC11 (fibronectin type III domain containing 11)
- TSHR (thyroid stimulating hormone receptor)
- PRSS21 (serine protease 21)
- ST8SIA4 (ST8 alpha-N-acetyl-neuraminide alpha-2,8-sialyltransferase 4)
- EMCN (endomucin)
- SQOR (sulfide quinone oxidoreductase)
- CPLX1 (complexin 1)
- LGALS9 (galectin 9)
- LOC114841035 (uncharacterized LOC114841035)
- FAM89A (family with sequence similarity 89 member A)
- SPI1 (Spi-1 proto-oncogene)
- MLANA (melan-A)
- SP140 (SP140 nuclear body protein)
- ZNF467 (zinc finger protein 467)
- CCDC17 (coiled-coil domain containing 17)
- TNFSF13B (TNF superfamily member 13b)
- GNRH1 (gonadotropin releasing hormone 1)
- FAM209B (family with sequence similarity 209 member B)
- FNDC1 (fibronectin type III domain containing 1)
- AMIGO1 (adhesion molecule with Ig like domain 1)
- ZMYND15 (zinc finger MYND-type containing 15)
- CFAP47 (cilia and flagella associated protein 47)
- ZNF674 (zinc finger protein 674)
- PRSS51 (serine protease 51)
- GTF2A1L (general transcription factor IIA subunit 1 like)
- MST1 (macrophage stimulating 1)
- CTSO (cathepsin O)
- DMRT1 (doublesex and mab-3 related transcription factor 1)
- CLPSL1 (colipase like 1)
- PCDHGA1 (protocadherin gamma subfamily A, 1)
- GBGT1 (globoside alpha-1,3-N-acetylgalactosaminyltransferase 1 (FORS blood group))
- MAGEL2 (MAGE family member L2)
- IL6ST-DT (IL6ST divergent transcript)
- CC2D2A (coiled-coil and C2 domain containing 2A)
- COX20 (cytochrome c oxidase assembly factor COX20)
- STT3A (STT3 oligosaccharyltransferase complex catalytic subunit A)
- ZNF641 (zinc finger protein 641)
- DNAJC8 (DnaJ heat shock protein family (Hsp40) member C8)
- AKR1B1 (aldo-keto reductase family 1 member B)
- PPP1R12C (protein phosphatase 1 regulatory subunit 12C)
- ATRIP (ATR interacting protein)
- CNGA4 (cyclic nucleotide gated channel subunit alpha 4)
- PIK3IP1 (phosphoinositide-3-kinase interacting protein 1)
- SULT1C4 (sulfotransferase family 1C member 4)
- TRIM34 (tripartite motif containing 34)
- DUSP28 (dual specificity phosphatase 28)
- TMEM220 (transmembrane protein 220)
- IFIH1 (interferon induced with helicase C domain 1)
- MT2A (metallothionein 2A)
- RPN1 (ribophorin I)
- NDUFAF5 (NADH:ubiquinone oxidoreductase complex assembly factor 5)
- NIT1 (nitrilase 1)
- KANSL2 (KAT8 regulatory NSL complex subunit 2)
- SOAT1 (sterol O-acyltransferase 1)
- SHROOM1 (shroom family member 1)
- ZNF469 (zinc finger protein 469)
- SNU13 (small nuclear ribonucleoprotein 13)
- CLK1 (CDC like kinase 1)
- GSTO1 (glutathione S-transferase omega 1)
- ACHE (acetylcholinesterase (Yt blood group))
- COX15 (cytochrome c oxidase assembly factor COX15)
- NET1 (neuroepithelial cell transforming 1)
- EIF5 (eukaryotic translation initiation factor 5)
- TMED2 (transmembrane p24 trafficking protein 2)
- AMPD3 (adenosine monophosphate deaminase 3)
- ISG15 (ISG15 ubiquitin like modifier)
- ITPR1 (inositol 1,4,5-trisphosphate receptor type 1)
- AKAP8L (A-kinase anchoring protein 8 like)
- ZNF221 (zinc finger protein 221)
- PROKR1 (prokineticin receptor 1)
- ACVR1C (activin A receptor type 1C)
- LEAP2 (liver enriched antimicrobial peptide 2)
- INTS15 (integrator complex subunit 15)
- LAT (linker for activation of T cells)
- GALNT8 (polypeptide N-acetylgalactosaminyltransferase 8)
- DDAH1 (dimethylarginine dimethylaminohydrolase 1)
- POGLUT3 (protein O-glucosyltransferase 3)
- OLFM2 (olfactomedin 2)
- SNX11 (sorting nexin 11)
- TSPAN2 (tetraspanin 2)
- HPS1 (HPS1 biogenesis of lysosomal organelles complex 3 subunit 1)
- SLC43A3 (solute carrier family 43 member 3)
- ITSN2 (intersectin 2)
- LTBP1 (latent transforming growth factor beta binding protein 1)
- ZNF517 (zinc finger protein 517)
- SERTAD2 (SERTA domain containing 2)
- LSG1 (large 60S subunit nuclear export GTPase 1)
- HIVEP1 (HIVEP zinc finger 1)
- SLC22A2 (solute carrier family 22 member 2)
- SMIM7 (small integral membrane protein 7)

Gene list: CEBPD
CCAAT/enhancer binding protein (C/EBP), delta. The protein encoded by this intronless gene is a bZIP transcription factor which can bind as a homodimer to certain DNA regulatory regions. It can also form heterodimers with the related protein CEBP-alpha. The encoded protein is important in the regulation of genes involved in immune and inflammatory responses, and may be involved in the regulation of genes associated with activation and/or differentiation of macrophages. The cytogenetic location of this locus has been reported as both 8p11 and 8q11. [provided by RefSeq, Sep 2010] (NCBI Entrez Gene Database, 1052)
